Organism: Homo sapiens
Source: Enrichr library LINCS L1000 Chem Pert Consensus Sigs
Set type: genes differentially expressed after treatment with a drug or compound
Resource: https://maayanlab.cloud/sigcom-lincs/#/Download

Up-regulated or higher (245):
ACP5, ADGRE5, AGTR1, AMACR, AMD1, ANOS1, ANXA4, AOC1, APOLD1, AQP3, ARHGEF3, ARNT2, ARPP19, ATP5PF, BBOX1, BPHL, CA12, CALD1, CALML3, CAMLG, CCDC47, CCDC86, CCN2, CCNC, CCNG2,
CD14, CD99, CDH11, CFB, CHPT1, CLEC2B, CLGN, COBLL1, COG5, COL3A1, COMP, COXFA4L2, CP, CPA3, CPB1, CPE, CPVL, CRABP2, CREM, CRK, CST1, CST4, CTSK, CXADR, CXCL1,
CXCL10, CXCL11, CXCL14, CXCL3, CXCL9, CYP26B1, CYP39A1, DAB2, DACH1, DCN, DEGS1, DEK, DHX40, DIPK1A, DLD, DNAJC12, DOCK4, DPM1, DUSP1, DYNC1I2, EEF1E1, EHF, EIF5A, ENPEP, ENPP2,
ESRP1, ETS2, EXPH5, F2R, FADS2, FCER1A, FGFR3, FGL2, FRZB, FXYD2, GCH1, GDF15, GEM, GJA1, GLCE, GNAI1, GNG10, GNLY, GPER1, GPM6B, GPR37, GRIA2, GUCY1A1, HAT1, HMGCS1,
HNMT, HOPX, HOXB2, HOXB6, HPN, HSPA2, HSPA4L, IDO1, IFI27, IFI44, IFI44L, IFI6, IFIT1, IFNGR1, IMPA2, INHBA, ISG15, ITGB1, ITGB1BP1, ITGB7, KIF5B, KLK3, KRAS, LGALS1, LGALS2,
LIMCH1, LRP2, LSM5, LUM, LYPLA1, MAP7, MAPK1, METAP2, METTL5, MMP12, MMP3, MRPL13, MS4A4A, MS4A6A, MSMO1, MYCL, NAA15, NBPF10, NCK1, NDNF, NEBL, NME4, NMU, NOX4, NPY,
NQO2, NUSAP1, OAS3, OSBPL10, OSBPL8, OXA1L, PBK, PCDH9, PCP4, PCSK1, PDGFD, PDZK1, PERP, PFKL, PGAM1, PHF20, PIEZO1, PIGP, PLA2G4A, PON2, PON3, PPA1, PPM1H, PPP1R3C, PRKACB,
PRSS8, PSMB9, PXDC1, QPCT, RAD23B, RAPGEF5, REL, REXO2, RGCC, RGS5, RHOB, RIDA, RNF144A, RNF43, ROBO1, SC5D, SDC2, SELENOP, SEMA6A, SERINC1, SERPINB4, SERPINF1, SERPINI1, SFN, SGK1,
SH3BGRL, SLC16A6, SLC17A3, SLC1A1, SLC39A8, SLC3A1, SLC44A4, SMPDL3A, SOD2, SOX9, SSR1, SSX2IP, STAT1, STC1, STK26, STUB1, TAP1, TCEAL9, TCIM, TFPI, TMEM14A, TMEM158, TMEM176B, TMEM267, TMEM50B,
TNFAIP6, TOM1L1, TOX3, TPD52, TPD52L1, TSPAN12, TSPYL5, TXNDC9, UBE2G2, VCAM1, YME1L1, YWHAH, ZDHHC11, ZKSCAN1, ZNF430, ZNF586, ZNF652, ZNF91, ZSCAN18, ZWILCH

Down-regulated or lower (245):
ABCC3, ABHD4, ABLIM3, ACTA1, ACTG2, ACTN2, ADA2, ADAM19, ADGRG2, ADH1B, ADIPOQ, AKR1B1, AKR1B10, AKR7A2, ALB, ALDH1A3, ALOX15B, AMIGO2, AMPD1, ARAP3, AREL1, ARL14, ASNS, ASS1, ATP1A2,
ATP2A2, ATP6V1D, ATXN1, BCAR3, BCAT1, BEX1, C1QL1, C3, CAMK2N1, CASP3, CASQ1, CAV1, CD200, CD36, CDH2, CES1, CFD, CHD7, CHRDL1, CHST3, CKM, CLIP3, CLTB, COQ8A, CSRP3,
CTSE, CTSG, DACT1, DDX24, DEFA4, DES, DHCR24, DHRS2, DLK1, DMD, DOCK10, EAPP, EFEMP1, EHD2, EIF1AY, EIF3F, ELANE, ENO3, EPHB2, ERAL1, FABP1, FABP4, FBXO11, FEZ1, FGFR1,
FHOD3, FMO2, FOXO1, FST, FUCA1, FXYD3, FXYD5, G0S2, GALNT10, GNA11, GRAMD1B, GSDME, GYPC, HACD1, HOMER1, HSD17B2, HSPA8, HSPB6, HSPB7, HSPH1, HYOU1, IKBKE, IKZF1, IRF4, IRS2,
ITGA3, ITGB3, ITM2A, KDM5D, KLF11, KLHL41, KRT18, KRT7, LAMA3, LAMC2, LBH, LCN2, LGALS3BP, LMCD1, LPL, LTBP2, MAGEA3, MAGEA6, MAGED2, MAMLD1, MAOB, MDK, ME2, MEF2C, MGLL,
MICAL2, MLPH, MLXIP, MRC2, MS4A3, MT1E, MT1F, MT1G, MT1H, MT1HL1, MT1M, MT1X, MT2A, MTMR11, MUC5AC, MXI1, MYBPC1, MYH2, MYL1, MYL2, MYOM1, MYOT, MYOZ1, NACC2, NAP1L2,
NAP1L3, NAV3, NCALD, NCAM1, NES, NID1, NLGN4X, NPDC1, NR5A2, NRCAM, NT5E, OBSL1, ORM1, OXTR, P3H2, PADI2, PDCD4, PDGFC, PDLIM5, PEX11A, PIK3CD, PIR, PKIA, PLAC8, PLAUR,
PLCE1, PLIN1, PLXNA1, PMEPA1, POU2AF1, PPARG, PPP1R1A, PRKCA, PRKCQ, PTGER3, PTGIS, PTPRE, PUF60, PXDN, RAB11FIP2, RASA1, RBP1, RGS4, RPS4Y1, RPS6KA2, S100P, SCD, SCGB1A1, SCNN1A, SCRIB,
SEC16A, SEMA3C, SFRP1, SIDT2, SIRT3, SLC16A2, SLC20A1, SLC26A3, SLN, SLPI, SNAP25, SORBS1, SORBS3, SORL1, SOX10, SPRR3, SPTBN1, SRPX, STAR, STEAP3, SYNM, TALDO1, TFF2, TGFA, TLE4,
TM6SF1, TMEM164, TMEM255A, TNNC2, TNNT1, TNS1, TPM3, TRIB2, TSPAN4, TSPAN7, TTN, UCHL1, UGT2B17, USP11, USP13, VILL, WIF1, ZBTB18, ZFPM2, ZMYND8

Gene list: L-27
